Organism: Homo sapiens
Source: CM4AI KOLF21J CRISPRi Gene Perturbation Atlas, Harmonizome

Up-regulated genes (217):
KLHL18, GPR6, TMPRSS6, NRSN1, PRSS21, PHC3, PAX5, SPEF1, BEST3, UMODL1, OTOS, PTK6, PIK3R6, CLDND2, FAM237A, SLC30A7, IL33, SPDYE8, DYRK3, VSTM5, CD226, YPEL3, OR52A5, CCDC90B, TRPV5,
OR2AT4, CXCL13, ALDH3B1, TPH1, TMPRSS12, SIX2, C2CD4B, OR52P1, RELN, MTERF4, SST, DPYS, EPCIP, LEF1, ATF2, MYH13, ADGRA1, JAG1, C11orf86, CPPED1, BTNL8, NUDT15, PPP1R13B, ZNF292, GIMAP4,
USP43, LHX2, SERPINF1, UCN2, LRCH1, ARHGAP20, LKAAEAR1, PMIS2, FSTL3, DNAJB6, EPB41L3, DAPK2, SCNN1D, CEMP1, MAEL, GREM1, OR4E2, CLEC20A, ASIC5, EPO, CST7, LRRC31, TNFSF15, DPPA3, GPR151,
PTPN7, SLC25A2, FAM186B, TRIM77, IGFL2, ROBO4, MEP1B, OR5H14, CLDN16, BAAT, OR52I2, GJA3, FAM161B, KLK4, BECN1, ASIC3, COL17A1, C17orf100, LOC107986768, PSG9, ZAR1L, DNAH1, S100A16, LRRC53, SIRPB1,
SLC6A2, TSHZ1, GTF2F2, PADI4, CD53, ACSS1, CCDC27, RGPD3, CFAP141, SPANXB1, MSMP, IL19, GNRH1, GABRD, PRDM6, ACKR3, S100A1, SPAM1, OR1B1, SLC23A3, RBP4, PRSS1, RNF39, LRG1, TTLL1,
EZHIP, CEACAM16, IDUA, ESR2, SOWAHB, SMPX, BTN1A1, ARR3, RFX6, CPLX4, LIPJ, DNAJB13, BHLHA15, GSC2, INSYN1, ART4, ZNF208, NAP1L4, SRGN, GATA1, IL22RA1, FOXD2, SERPINB8, CYP4V2, LRRC55,
RAP2C, GPR37L1, ZGLP1, SEC14L3, OR9Q1, CACNA1F, CRHBP, PAG1, CA9, ELOA2, DQX1, DUSP2, LEFTY2, TTC16, MMP12, IRX3, LCN2, NPAS4, PYCR2, PRODH2, VXN, C1QL2, ALLC, SCRN3, ACOT7,
ADGRE3, ISG15, C11orf87, PDE6C, CCDC170, LILRA4, MEIG1, HAAO, CUL4B, FGF6, GNA13, FRAT2, PANX2, METTL17, PDCD1LG2, TTC9B, CIMIP3, RERGL, ABCA12, MGLL, C9orf57, KIF19, SPATA31C2, H4C1, H1-6,
ONECUT3, TLDC2, LY6S, FBXO10, HBA2, FBXL2, TAS1R1, CYS1, GPR35, CPSF4L, CETP, PLIN1, PCDHB8, HTR3B, FUZ, MGRN1, C13orf46

Silenced gene: KREMEN2
